Gene list: Tasimelteon
Species: Homo sapiens
Database: Harmonizome dataset DeepCoverMOA Drug Mechanisms of Action
Description: A member of the class of 1-benzofurans that is propionamide in which one of the amide hydrogens is replaced by a [(1R,2R)-2-(2,3-dihydro-1-benzofuran-4-yl)cyclopropyl]methyl group. A melatonin receptor agonist used for the treatment of non-24-hour sleep-wake disorder. (Chemical Entities of Biological Interest Ontology, CHEBI_79042)
Link: https://pubchem.ncbi.nlm.nih.gov/compound/10220503
Set type: drug perturbation
Association: gene-small molecule associations by differential expression of gene following small molecule perturbation
Measurement: protein expression by mass spectrometry

High expression (99):
- PIP (prolactin induced protein)
- IMMP2L (inner mitochondrial membrane peptidase subunit 2)
- NACC2 (NACC family member 2)
- ZNF185 (zinc finger protein 185 with LIM domain)
- KIFC3 (kinesin family member C3)
- UBE2E2 (ubiquitin conjugating enzyme E2 E2)
- PDE5A (phosphodiesterase 5A)
- CDCA7 (cell division cycle associated 7)
- ARHGAP23 (Rho GTPase activating protein 23)
- CTNND2 (catenin delta 2)
- IQSEC2 (IQ motif and Sec7 domain ArfGEF 2)
- ENC1 (ectodermal-neural cortex 1)
- LYPLA2 (lysophospholipase 2)
- PLCL2 (phospholipase C like 2)
- RPL26 (ribosomal protein L26)
- NOS3 (nitric oxide synthase 3)
- CABLES1 (Cdk5 and Abl enzyme substrate 1)
- GATA6 (GATA binding protein 6)
- MIMS1 (mitochondrial inner membrane structural 1)
- ZNF410 (zinc finger protein 410)
- POTEI (POTE ankyrin domain family member I)
- UBE2W (ubiquitin conjugating enzyme E2 W)
- SLC1A3 (solute carrier family 1 member 3)
- ZBTB44 (zinc finger and BTB domain containing 44)
- COPS4 (COP9 signalosome subunit 4)
- COMMD3 (COMM domain containing 3)
- NUTF2 (nuclear transport factor 2)
- GRK5 (G protein-coupled receptor kinase 5)
- MIIP (migration and invasion inhibitory protein)
- ZNF407 (zinc finger protein 407)
- TBC1D22B (TBC1 domain family member 22B)
- TIPE1 (TNF alpha induced protein 8 like 1)
- CCDC90B (coiled-coil domain containing 90B)
- RPL10 (ribosomal protein L10)
- EEF1A1 (eukaryotic translation elongation factor 1 alpha 1)
- MCEE (methylmalonyl-CoA epimerase)
- TRIAP1 (TP53 regulated inhibitor of apoptosis 1)
- PSRC1 (proline and serine rich coiled-coil 1)
- SLC25A21 (solute carrier family 25 member 21)
- MTPN (myotrophin)
- TEP1 (telomerase associated protein 1)
- AURKAIP1 (aurora kinase A interacting protein 1)
- DRC4 (dynein regulatory complex subunit 4)
- PLEKHA8 (pleckstrin homology domain containing A8)
- SLC26A2 (solute carrier family 26 member 2)
- FKTN (fukutin)
- RUNX1 (RUNX family transcription factor 1)
- CRIM1 (cysteine rich transmembrane BMP regulator 1)
- UCHL5 (ubiquitin C-terminal hydrolase L5)
- WASHC3 (WASH complex subunit 3)
- RILPL2 (Rab interacting lysosomal protein like 2)
- ING1 (inhibitor of growth family member 1)
- KBTBD11 (kelch repeat and BTB domain containing 11)
- MPV17L2 (MPV17 mitochondrial inner membrane protein like 2)
- PGLS (6-phosphogluconolactonase)
- GLI2 (GLI family zinc finger 2)
- SVIP (small VCP interacting protein)
- SPATA33 (spermatogenesis associated 33)
- TPX2 (TPX2 microtubule nucleation factor)
- ZNF770 (zinc finger protein 770)
- TRAIP (TRAF interacting protein)
- HOXB4 (homeobox B4)
- CCDC34 (coiled-coil domain containing 34)
- PIMREG (PICALM interacting mitotic regulator)
- DYNLRB1 (dynein light chain roadblock-type 1)
- DCLRE1B (DNA cross-link repair 1B)
- ARL4A (ARF like GTPase 4A)
- DCLK2 (doublecortin like kinase 2)
- SP110 (SP110 nuclear body protein)
- RHBDD1 (rhomboid domain containing 1)
- PUS10 (pseudouridine synthase 10)
- AEBP2 (AE binding protein 2)
- ERICH5 (glutamate rich 5)
- BDH2 (3-hydroxybutyrate dehydrogenase 2)
- ZMYND19 (zinc finger MYND-type containing 19)
- STC2 (stanniocalcin 2)
- SP2 (Sp2 transcription factor)
- WDR20 (WD repeat domain 20)
- SESTD1 (SEC14 and spectrin domain containing 1)
- NAA20 (N-alpha-acetyltransferase 20, NatB catalytic subunit)
- DNAJC30 (DnaJ heat shock protein family (Hsp40) member C30)
- RASSF5 (Ras association domain family member 5)
- ALKBH1 (alkB homolog 1, histone H2A dioxygenase)
- UBXN2B (UBX domain protein 2B)
- COQ9 (coenzyme Q9)
- ACTBL2 (actin beta like 2)
- CCDC88A (coiled-coil and HOOK domain protein 88A)
- MARCKSL1 (MARCKS like 1)
- BTF3 (basic transcription factor 3)
- LTAP1 (lipid transport auxiliary protein 1)
- UCK1 (uridine-cytidine kinase 1)
- ARSK (arylsulfatase family member K)
- MRFAP1 (Morf4 family associated protein 1)
- GABARAPL1 (GABA type A receptor associated protein like 1)
- DDX11 (DEAD/H-box helicase 11)
- CST6 (cystatin E/M)
- ATP6V0D1 (ATPase H+ transporting V0 subunit d1)
- COPS7B (COP9 signalosome subunit 7B)
- EIF3K (eukaryotic translation initiation factor 3 subunit K)

Low expression (99):
TTLL4, RBL2, TEN1, CSNK1G3, TTN, DEPDC1, MAF1, ZC3H12A, TTC3, OTUB2, SERINC5, NDFIP1, MAST1, AP4M1, STMN2, IMMT, RERE, ABHD2, MAST3, SRRD, PEDS1, RUNX3, VMA22, CUTA, PCSK9,
HDAC4, SLC25A39, DST, OAF, PXDN, KMT2B, WWOX, SIGIRR, TMEM41A, CYP2U1, HIVEP2, HSPA12B, AKTIP, TPM4, KCNN4, VGLL4, FUBP1, CCDC158, PDRG1, SPIDR, EIF3C, SLC35F2, ZBED2, ADGRF1, ZNF428,
POLR1H, FBXO44, USP18, POLR2J, TMEM59, CALU, CARD8, SNRPC, GALNT4, CKS1B, SPATA13, HMOX1, CTSV, ZFP62, TMEM9B, CILP2, ARMC5, SCLT1, CYBRD1, STEAP2, PLAAT3, TIPIN, KLHL12, SGCB, CLCN5,
ZMAT5, PSAP, LAPTM4A, TNKS2, ATF6B, MBP, SRXN1, PLAUR, CEP89, STX10, KCTD6, EWSR1, BAG3, RAET1G, BMP4, SARDH, CTDNEP1, C6orf62, RAD51, CCDC82, SEZ6L2, NDUFAF6, C6orf47, PRR3
